Organism: Homo sapiens
Source: Enrichr library LINCS L1000 Chem Pert
Set type: genes differentially expressed after treatment with a drug or compound
Resource: https://clue.io/

Up-regulated or higher (94):
AK2 ALDOB APEH APOE ARHGAP33 ARHGAP35 ARL6IP1 BSPRY BTBD2 CACNG4 CACNG5 CAPRIN1 CARMIL1 CCKBR CCL25 CCR9 CD44 CD7 CDC14B CDC40 CHD8 CNTN1 COL2A1 COPZ2 CPD
CYLD DCAF11 DGCR11 DICER1 DTL DUSP5 EDA EN1 ENPP1 ERAP1 FBL FBLN2 FN1 FOXC2 FZD3 GCLC GPR107 GPR22 GTF2H3 HCK HEMK1 HERC4 HNF4G HOMER2 HSP90B1
HSPH1 IGHM IPO7 ITGA4 ITPR1 JPT2 KHDRBS1 KIF18B KLHL21 LAP3 MAP2K2 MARK1 MEIS3P1 MMP1 MTF2 MTMR2 MTMR7 NBR1 NCR3 NPBWR2 NRG1 PAGR1 PAX4 PBX1 PHGDH
PLCE1 PMEPA1 POU5F1P4 PPCDC PSMA2 PSMB5 PTK2B REG1CP RGS10 RNF19B RPL28 SUB1 TBC1D1 TLCD3A TRIM13 ZBTB3 ZC3H7B ZNF148 ZNF586

Down-regulated or lower (30):
ABCF1 ADI1 ADRB3 AMIGO2 AOX1 ARHGAP25 ARHGAP33 ASPN ATF7IP BLOC1S1 BNIP3L CLDN11 CLEC1B CSPG4 CYP2A7 DHRS9 ENOSF1 FERMT2 FGFR3 GNAS HBB HCN2 HESX1 KEAP1 LMAN1
PDE4DIP PRCP RETREG2 SMNDC1 STAT5B

Gene set: CPC006 HCC515 6H-tl hras26 brd-k01877528-10.0
